Gene set: H2AC6
Organism: Homo sapiens
Source: Harmonizome dataset LINCS L1000 CMAP CRISPR Knockout Consensus Signatures
Set type: gene perturbation
Association: gene-gene associations by differential expression of gene A following perturbation of gene B
Measurement: gene expression by L1000 assay
H2A clustered histone 6 (NCBI Entrez Gene Database, 8334)
Link: https://ncbi.nlm.nih.gov/gene/8334

Increased expression (250):
IFI27, MX1, SEMA3C, IFI44L, SCNN1A, TNFSF10, CXCL10, BTK, MSMB, ALOX5, XIC, NUDT9, CLTB, IFI44, DENND1B, IFI16, LAMC2, NVL, PLAAT4, AIM2, HSPA6, BST2, RNF167, BRD4, SLC2A1,
CXCL13, HERC6, NELL2, KRT17, OAS1, RSAD2, IL2RG, BTG2, TRIM22, TAP1, TGFBI, ISG20, LRRFIP1, TMEM45A, DGKA, ITM2C, ITIH5, AMIGO2, SPON1, LPAR6, PTK2, ATF3, H2AC6, TSPAN1, CXCL11,
RBM47, WT1, COL4A5, HSPB1, RCBTB2, CFB, ABCG1, SELENBP1, IL1R1, LYPD3, INAVA, IRF7, LGALS3BP, ZNF185, HSPA2, CTSS, RELB, LAMB3, GAS6, KRT7, CYP4B1, TAPBPL, TMPRSS4, ITGA3, OAS2,
TAPBP, HCRT, TSPAN15, TFF1, TCIM, CFH, MX2, UGP2, ASS1, XAF1, CD74, YBX3, SAMD9, CDKN1A, SERINC5, HLA-DQA1, GPRC5A, COL16A1, CCL5, MLXIP, CYP27B1, COL9A2, KLF5, MUC5B, ACP3,
LTB, TGM2, CD55, TFPI2, BTN3A3, IFIT1, ZMYND8, MVP, CAMK2N1, IRF9, MUC4, ARNT2, MICALL2, PLSCR3, KRT14, HECA, FOXO1, MBOAT7, XPO7, COL7A1, KLF4, FCGR2B, PLAU, AHNAK, ARHGEF3,
ISLR, COL1A1, MXI1, H2BC5, SP110, FILIP1L, HLA-DRB1, WDR26, PSMB9, CCR2, JUP, GCNT3, MPHOSPH8, QPCT, THBD, CD86, MYRF, SLC31A2, PHLDA2, UBE2E3, CALCOCO1, HOXB2, PALLD, JCHAIN, RIGI,
RTP4, CDH1, UCP2, PGGHG, BIRC3, SCUBE2, MLF2, MIR22HG, BTN3A1, TACSTD2, MUC16, IFIH1, SP100, SLAMF7, S100P, IFITM1, GOLM1, AMMECR1, CD9, DDX60, CRISPLD2, GPNMB, PTGS1, EFHC1, APOL1,
KLK1, ELF3, TNS1, WDR45, SSBP2, CSGALNACT1, SERPINA5, PBXIP1, UBE2L6, PDZK1IP1, EGFL6, BLNK, POF1B, BCL3, WNK1, PMEPA1, POLDIP2, COPS7A, ISG15, IGF1, GREM1, PAEP, MATN2, RUNX3, UNC93B1,
OGA, NUPR1, PSCA, DNAJB2, FXYD3, TPBG, C1R, PLCL1, INHBA, GAREM1, NFE2L3, CA12, AMDHD2, IKZF1, CXCL9, KLK6, PIM2, ARL14, COL15A1, SLPI, BCAS1, TAX1BP3, IFI35, EPCAM, PTH2R,
NEBL, PLA2G2A, STAT1, FMOD, CEACAM7, TAOK3, SULT1A1, FCGR2A, PLEK2, RBCK1, GPR137B, NAGK, CA2, IRF1, CAPN2, ELF4, PPP3CA, DSG1, MAFB, LSR, MTMR11, CST6, LGALS9, IL2RB, NSFL1C

Decreased expression (250):
BEX1, DLK1, SRC, DKK1, CTSG, SCAND1, RPS4Y1, TIMM22, FABP7, ELANE, RRAGA, SCD, POLE2, PROM1, CDCA4, PLIN2, TXLNA, NES, MAP7, ARL6IP1, EREG, SPINK2, S100A8, LYZ, IGFBP1,
CHI3L1, CDH2, IRX5, GSTM3, CALR, DDAH1, CHAC1, PITX3, FHL1, STC2, DOK5, SLC75A1, HMGB2, RTN2, TFPI, HPRT1, CCNA2, EIF1AY, ALCAM, KANK1, RGS4, SPRY2, UGCG, AHCY, LEPR,
F2R, AZU1, CNN3, KHDRBS3, ICAM2, VDAC3, SV2A, ABCB1, ANP32E, TLR4, APOA2, CTNNAL1, MMRN1, LCP1, CYP51A1, PDLIM5, ADGRG6, GAP43, FAM216A, CKS2, EXOSC4, GNAS, HMGCS1, DCK, SLC25A15,
APOA1, FST, GUSBP3, TTR, CDKN1B, GATM, SNX10, MSMO1, BTF3P11, RPA3, APOB, SLC1A3, AHSG, TMEM47, PNMA2, FSTL1, KPNA2, DCXR, SERPIND1, MRPS30, DARS1, RNPS1, AMD1, DPYSL2, PSMD10,
NPR3, CTNNB1, LGALS13, GSTT1, CST3, RELN, KDM5D, MPO, ERBB2, AFP, STMN1, DHCR7, AGT, MARCKS, RUVBL2, APOC3, GSAP, PIPOX, MYBPC1, SNRNP40, TEX30, NEIL3, ANGPT1, TMEM38B, KIF15,
APOH, SAC3D1, GINS2, LMO2, COMMD8, PLSCR4, ACAA2, ARMCX6, BPI, BGN, HTRA1, NAV3, NOL11, MEN1, IPO5, GAMT, ZBTB18, TLK2, PRTN3, UGT2A3, USP9Y, PLOD2, PLPBP, CCNF, ASCL1,
SMAD4, HIP1, BIRC5, MAD2L1, FLOT2, TTN, AKR1C3, GNG10, RPS5, UBE2S, YWHAE, INSIG1, RSL24D1, ACTA1, GLDC, SEH1L, ZBTB10, SLC5A6, RAD21, TOX, PDE4DIP, BAMBI, CTSZ, ADORA2B, NRIP3,
MCM5, RNASE2, HIPK3, CPVL, NUTF2, ADGRA3, DDX3Y, VNN1, OPHN1, CHEK2, SNRPG, GALNT1, NUSAP1, ADSL, PROX1, TIMM8B, PAX6, TPM3, LMNB1, SNTB1, PRR16, TOB1, B4GALT6, IDI1, NIP7,
MYB, IL17RB, TSC22D2, PTRH2, KLHL23, MTTP, ZNF22, NDUFB6, SLC37A4, WDR43, PAH, TIMP3, NPY, NDUFB1, SLC9A6, MTARC1, GINS1, SKP2, CDKN3, LARS1, ELN, PRR7, LBR, LRP8, AQP4,
EML4, SLC17A1, ACAT2, AASDHPPT, NDUFC1, PRDX2, FAT4, PSMB3, TSPYL4, PTTG1, NPC1L1, IL13RA2, GLUL, MYL6B, GGH, MYL1, GBE1, PKM, FABP1, MCTP1, COX7A2, ITIH2, NAMPT, OXCT1, RPL36
